Organism: Homo sapiens
Source: Enrichr library Proteomics Drug Atlas 2023
Set type: proteins whose abundance changes after treatment with a compound
Resource: https://www.nature.com/articles/s41587-022-01539-0

Up-regulated or higher (147):
- ABCB1 (ATP binding cassette subfamily B member 1)
- ACSL6 (acyl-CoA synthetase long chain family member 6)
- ACTBL2 (actin beta like 2)
- ADGRV1 (adhesion G protein-coupled receptor V1)
- AGA (aspartylglucosaminidase)
- AGFG2 (ArfGAP with FG repeats 2)
- AGO1 (argonaute RISC component 1)
- ALDOA (aldolase, fructose-bisphosphate A)
- ANKRD12 (ankyrin repeat domain 12)
- ANKRD36 (ankyrin repeat domain 36)
- ARHGAP22 (Rho GTPase activating protein 22)
- ASB8 (ankyrin repeat and SOCS box containing 8)
- ATM (ATM serine/threonine kinase)
- ATP6V1F (ATPase H+ transporting V1 subunit F)
- AZGP1 (alpha-2-glycoprotein 1, zinc-binding)
- BANF1 (barrier to autointegration nuclear assembly factor 1)
- BDP1 (BDP1 general transcription factor IIIB subunit)
- BNIP2 (BCL2 interacting protein 2)
- BOD1 (biorientation of chromosomes in cell division 1)
- BRI3BP (BRI3 binding protein)
- CAPRIN2 (caprin family member 2)
- CCDC57 (coiled-coil domain containing 57)
- CCHCR1 (coiled-coil alpha-helical rod protein 1)
- CCSAP (centriole, cilia and spindle associated protein)
- CDC26 (cell division cycle 26)
- CDPF1 (cysteine rich DPF motif domain containing 1)
- CEP89 (centrosomal protein 89)
- CLN8 (CLN8 transmembrane ER and ERGIC protein)
- COL12A1 (collagen type XII alpha 1 chain)
- COMMD7 (COMM domain containing 7)
- CREB3L2 (cAMP responsive element binding protein 3 like 2)
- CXXC5 (CXXC finger protein 5)
- DHRSX (dehydrogenase/reductase X-linked)
- DNAH1 (dynein axonemal heavy chain 1)
- DNM1L (dynamin 1L)
- DXO (decapping exoribonuclease)
- ELFN2 (extracellular leucine rich repeat and fibronectin type III domain containing 2)
- ENO1 (enolase 1)
- EWSR1 (EWS RNA binding protein 1)
- F13A1 (coagulation factor XIII A chain)
- FJX1 (four-jointed box kinase 1)
- GALNT4 (polypeptide N-acetylgalactosaminyltransferase 4)
- GLI2 (GLI family zinc finger 2)
- GMDS (GDP-mannose 4,6-dehydratase)
- GPD1 (glycerol-3-phosphate dehydrogenase 1)
- GRK3 (G protein-coupled receptor kinase 3)
- GSKIP (GSK3B interacting protein)
- H1-3 (H1.3 linker histone, cluster member)
- HAUS2 (HAUS augmin like complex subunit 2)
- HIPK2 (homeodomain interacting protein kinase 2)
- HMCES (5-hydroxymethylcytosine binding, ES cell specific)
- HSD17B8 (hydroxysteroid 17-beta dehydrogenase 8)
- HYLS1 (HYLS1 centriolar and ciliogenesis associated)
- IDUA (alpha-L-iduronidase)
- IER3IP1 (immediate early response 3 interacting protein 1)
- IER5L (immediate early response 5 like)
- IL10RB (interleukin 10 receptor subunit beta)
- JPT1 (Jupiter microtubule associated homolog 1)
- KLHDC8B (kelch domain containing 8B)
- KLHL23 (kelch like family member 23)
- KMT2C (lysine methyltransferase 2C)
- KMT2E (lysine methyltransferase 2E (inactive))
- LRP6 (LDL receptor related protein 6)
- LRRFIP1 (LRR binding FLII interacting protein 1)
- MDK (midkine)
- MED28 (mediator complex subunit 28)
- MFSD6 (major facilitator superfamily domain containing 6)
- MRPS18C (mitochondrial ribosomal protein S18C)
- MSX1 (msh homeobox 1)
- MT1F (metallothionein 1F)
- MT2A (metallothionein 2A)
- MTFR2 (mitochondrial fission regulator 2)
- MYCBP (MYC binding protein)
- NAGS (N-acetylglutamate synthase)
- NALCN (sodium leak channel, non-selective)
- NDUFAB1 (NADH:ubiquinone oxidoreductase subunit AB1)
- NEB (nebulin)
- NEK2 (NIMA related kinase 2)
- NEK3 (NIMA related kinase 3)
- NFE2L3 (NFE2 like bZIP transcription factor 3)
- NHP2 (NHP2 ribonucleoprotein)
- NOL3 (nucleolar protein 3)
- NPEPL1 (aminopeptidase like 1)
- PCMTD1 (protein-L-isoaspartate (D-aspartate) O-methyltransferase domain containing 1)
- PEX1 (peroxisomal biogenesis factor 1)
- PFKFB4 (6-phosphofructo-2-kinase/fructose-2,6-biphosphatase 4)
- PFN2 (profilin 2)
- PIGK (phosphatidylinositol glycan anchor biosynthesis class K)
- PIGX (phosphatidylinositol glycan anchor biosynthesis class X)
- PIP (prolactin induced protein)
- PITX2 (paired like homeodomain 2)
- PLEKHA6 (pleckstrin homology domain containing A6)
- PLEKHG6 (pleckstrin homology and RhoGEF domain containing G6)
- PLIN2 (perilipin 2)
- PPFIBP1 (PPFIB scaffold protein 1)
- PPP2R2D (protein phosphatase 2 regulatory subunit Bdelta)
- PRKCB (protein kinase C beta)
- PROSER3 (proline and serine rich 3)
- PRR3 (proline rich 3)
- PRUNE2 (prune homolog 2 with BCH domain)
- RAET1G (retinoic acid early transcript 1G)
- RAPGEF2 (Rap guanine nucleotide exchange factor 2)
- RBPJL (recombination signal binding protein for immunoglobulin kappa J region like)
- REXO5 (RNA exonuclease 5)
- RNF145 (ring finger protein 145)
- RNF5 (ring finger protein 5)
- RNF7 (ring finger protein 7)
- RTN2 (reticulon 2)
- SCAND1 (SCAN domain containing 1)
- SERF2 (small EDRK-rich factor 2)
- SETDB2 (SET domain bifurcated histone lysine methyltransferase 2)
- SGSM1 (small G protein signaling modulator 1)
- SLC25A14 (solute carrier family 25 member 14)
- SLC3A2 (solute carrier family 3 member 2)
- SLC45A4 (solute carrier family 45 member 4)
- SUB1 (SUB1 regulator of transcription)
- TAPT1 (transmembrane anterior posterior transformation 1)
- TBC1D32 (TBC1 domain family member 32)
- TCEANC2 (transcription elongation factor A N-terminal and central domain containing 2)
- TCTN3 (tectonic family member 3)
- TLR3 (toll like receptor 3)
- TMEM143 (transmembrane protein 143)
- TMEM64 (transmembrane protein 64)
- TNFAIP8 (TNF alpha induced protein 8)
- TOMM5 (translocase of outer mitochondrial membrane 5)
- TPM1 (tropomyosin 1)
- TRIM68 (tripartite motif containing 68)
- TWSG1 (twisted gastrulation BMP signaling modulator 1)
- UCK1 (uridine-cytidine kinase 1)
- USP48 (ubiquitin specific peptidase 48)
- VIM (vimentin)
- VWA3B (von Willebrand factor A domain containing 3B)
- ZC4H2 (zinc finger C4H2-type containing)
- ZCCHC24 (zinc finger CCHC-type containing 24)
- ZFP62 (ZFP62 zinc finger protein)
- ZNF319 (zinc finger protein 319)
- ZNF414 (zinc finger protein 414)
- ZNF417 (zinc finger protein 417)
- ZNF445 (zinc finger protein 445)
- ZNF525 (zinc finger protein 525)
- ZNF551 (zinc finger protein 551)
- ZNF581 (zinc finger protein 581)
- ZNF587 (zinc finger protein 587)
- ZNF791 (zinc finger protein 791)
- ZNF805 (zinc finger protein 805)
- ZNF845 (zinc finger protein 845)
- ZSCAN5A (zinc finger and SCAN domain containing 5A)

Down-regulated or lower (145):
SMAD1, CFAP410, ZNF107, GLO1, PNKD, SELENOW, CCDC90B, SNX33, SPATA2, TRAM2, PGLS, SLC25A39, TNFRSF12A, THAP9, COL5A1, SLC35F6, TNFRSF10B, TFG, TOMM40L, MOCOS, ARL8A, ADAM11, CD63, SYT17, METTL26,
ARHGEF39, DTD2, ACP1, SGCE, CHST3, PAH, YBX3, NAXE, NTHL1, CTDSP1, SLC25A21, FTH1, MYOM3, RABAC1, MAP2, ZNF436, SRD5A3, B4GALT7, FRS2, COPZ1, GUK1, ZNF697, IFITM3, VMA22, SLC30A1,
PPP1R2, TOR3A, PUM2, TROAP, HAUS4, EMC10, FLNB, DST, FTL, ATG12, CISD1, COPS4, COQ9, BLOC1S1, IFT43, ARL2BP, TYMP, SGTB, BLOC1S3, HINT3, ACY1, PIGH, HAUS7, NRBF2, CD81,
PITPNM2, COMMD3, ZNRF1, UBE2Q2, ZNF706, COPE, ATP6V0D1, QSOX2, ZNF814, SERINC3, GALNT3, SLC25A30, SLC61A1, FBXO44, SLC6A17, RFT1, FAM241A, GRAMD2B, UBE2NL, SLC12A4, CCDC97, FAM177A1, IRGQ, DCBLD1, CHN1,
EEF1B2, PSEN2, RITA1, WASHC3, PCYT1B, ENTR1, SULF2, LYST, SAMD4A, MED22, CAPNS1, GMFB, SELENOF, SF3B4, OBSL1, GNG5, RPSA, ZBTB6, NAGPA, NUTF2, FUBP1, NDRG2, BHLHE40, CCDC73, SIRT3,
ACTB, NR1H2, NECTIN2, PPP1R2B, TBC1D14, IFT80, ZNF714, MAP3K20, TLE5, SLC6A6, SULT1C2, SPIN4, UQCR10, KLC1, CBR1, CACNB3, GPX1, CCNDBP1, PIGL, CLPP

Set: Rhodanine Derivative38
